# AB-01-UY50_10uM

Organism: Homo sapiens
Source: Harmonizome dataset NIBR DRUG-seq U2OS MoA Box Gene Expression Profiles
Set type: drug perturbation
Association: gene-drug perturbation associations by differential expression of gene following drug perturbation
Measurement: gene expression by RNA-seq

Dose=10uM, 1-(4-Fluorophenyl)-4-(8-fluoro-1,3,4,5-tetrahydro-2h-pyrido[4,3-b]indol-2-yl)butan-1-one, ADRA1B antagonist;HTR1 modulator targeting ADRA1B, HTR1E, HTR1F (Novartis, 35836)

Increased expression (23):
TIMP1, MT2A, SIGLEC15, ATP6V0B, GSTP1, LGALS3BP, MAGED1, CD151, KRT18, CRTAP, SLC3A2, HDAC5, RNF145, HMGA1, CRYAB, ETV4, MAGED2, PTP4A3, RPLP1, IFITM3, RPL8, SCG5, SSR4

Decreased expression (45):
- ACTG1 (actin gamma 1)
- TPM1 (tropomyosin 1)
- SCD (stearoyl-CoA desaturase)
- GXYLT1 (glucoside xylosyltransferase 1)
- FDFT1 (farnesyl-diphosphate farnesyltransferase 1)
- CEP55 (centrosomal protein 55)
- CALD1 (caldesmon 1)
- PPM1D (protein phosphatase, Mg2+/Mn2+ dependent 1D)
- CDKN2D (cyclin dependent kinase inhibitor 2D)
- AP4B1 (adaptor related protein complex 4 subunit beta 1)
- KRT80 (keratin 80)
- IDH3A (isocitrate dehydrogenase (NAD(+)) 3 catalytic subunit alpha)
- AP1M2 (adaptor related protein complex 1 subunit mu 2)
- DYNLL1 (dynein light chain LC8-type 1)
- RAB23 (RAB23, member RAS oncogene family)
- PLK2 (polo like kinase 2)
- CRLF3 (cytokine receptor like factor 3)
- GLO1 (glyoxalase I)
- CCNG1 (cyclin G1)
- ANAPC13 (anaphase promoting complex subunit 13)
- EIF2A (eukaryotic translation initiation factor 2A)
- EPC2 (enhancer of polycomb 2)
- SH3GLB1 (SH3 domain containing GRB2 like, endophilin B1)
- ULBP2 (UL16 binding protein 2)
- CAPN2 (calpain 2)
- MVD (mevalonate diphosphate decarboxylase)
- GFM1 (G elongation factor mitochondrial 1)
- MLLT11 (MLLT11 transcription factor 7 cofactor)
- ANKRD17 (ankyrin repeat domain 17)
- SERBP1 (SERPINE1 mRNA binding protein 1)
- MSMO1 (methylsterol monooxygenase 1)
- MTO1 (mitochondrial tRNA translation optimization 1)
- ENDOG (endonuclease G)
- RAD17 (RAD17 checkpoint clamp loader component)
- HNRNPA1 (heterogeneous nuclear ribonucleoprotein A1)
- SEC23A (SEC23 homolog A, COPII component)
- SLC22A5 (solute carrier family 22 member 5)
- ZNF260 (zinc finger protein 260)
- DUSP12 (dual specificity phosphatase 12)
- ERG28 (ergosterol biosynthesis 28 homolog)
- LPIN1 (lipin 1)
- MCM3AP (minichromosome maintenance complex component 3 associated protein)
- INTS2 (integrator complex subunit 2)
- HMGN3 (high mobility group nucleosomal binding domain 3)
- WDR20 (WD repeat domain 20)

Link: https://pubchem.ncbi.nlm.nih.gov/compound/35836
